Organism: Homo sapiens
Source: Harmonizome dataset NIBR DRUG-seq U2OS MoA Box Gene Expression Profiles
Set type: drug perturbation
Association: gene-drug perturbation associations by differential expression of gene following drug perturbation
Measurement: gene expression by RNA-seq

Increased expression (41):
- FKBP1A (FKBP prolyl isomerase 1A)
- MYL6 (myosin light chain 6)
- CIB1 (calcium and integrin binding 1)
- RPL37 (ribosomal protein L37)
- VAPA (VAMP associated protein A)
- NAA10 (N-alpha-acetyltransferase 10, NatA catalytic subunit)
- SERP1 (stress associated endoplasmic reticulum protein 1)
- PGP (phosphoglycolate phosphatase)
- GAPDH (glyceraldehyde-3-phosphate dehydrogenase)
- RUVBL2 (RuvB like AAA ATPase 2)
- UCK2 (uridine-cytidine kinase 2)
- EIF3G (eukaryotic translation initiation factor 3 subunit G)
- SCAND1 (SCAN domain containing 1)
- POLD2 (DNA polymerase delta 2, accessory subunit)
- TPM2 (tropomyosin 2)
- RPS5 (ribosomal protein S5)
- C12orf57 (chromosome 12 open reading frame 57)
- LMNA (lamin A/C)
- RPL31 (ribosomal protein L31)
- SNRPB (small nuclear ribonucleoprotein polypeptides B and B1)
- PKMYT1 (protein kinase, membrane associated tyrosine/threonine 1)
- TBCB (tubulin folding cofactor B)
- KRT81 (keratin 81)
- NT5C3B (5'-nucleotidase, cytosolic IIIB)
- PRPF8 (pre-mRNA processing factor 8)
- PRRX2 (paired related homeobox 2)
- HSPB1 (heat shock protein family B (small) member 1)
- PPDPF (pancreatic progenitor cell differentiation and proliferation factor)
- SRMS (src-related kinase lacking C-terminal regulatory tyrosine and N-terminal myristylation sites)
- RUVBL1 (RuvB like AAA ATPase 1)
- DHPS (deoxyhypusine synthase)
- TUBA1B (tubulin alpha 1b)
- TIMM8B (translocase of inner mitochondrial membrane 8 homolog B)
- TRAP1 (TNF receptor associated protein 1)
- NDUFA13 (NADH:ubiquinone oxidoreductase subunit A13)
- HSD17B10 (hydroxysteroid 17-beta dehydrogenase 10)
- MRPL52 (mitochondrial ribosomal protein L52)
- UBTF (upstream binding transcription factor)
- METTL26 (methyltransferase like 26)
- ZNRD2 (zinc ribbon domain containing 2)
- PYCR1 (pyrroline-5-carboxylate reductase 1)

Decreased expression (35):
TP53, SERF1A, PREB, FBXO2, PPP1CC, UBE2K, ST13, ACAD9, MTERF4, EPB41L3, COMMD3-BMI1, MOB1A, TMEM9B, SERPINB1, ACTG1, EFR3A, ADAM19, CLPTM1L, IER2, TOR1A, KTN1, KPNA1, GRHPR, DCAF8, ARF4,
PDP2, RPL12, DHRS2, NPR2, CKAP4, TRADD, CAPN2, RIPK2, TAF7, AP1S2

Set: AA-81-CY65_1uM
Dose=1uM, N-Methyl-beta-carboline-3-carboxamide, GABA(A) BZ Site Receptor Inverse Agonists targeting GABRA1, GABRA2, GABRA3, GABRG2, GABRA5, GABRA4, GABRA6, GABRG1, GABRG3 (Novartis, 4375)
Link: https://pubchem.ncbi.nlm.nih.gov/compound/4375
